# BBOX1

Organism: Homo sapiens
Source: Harmonizome dataset LINCS L1000 CMAP CRISPR Knockout Consensus Signatures
Set type: gene perturbation
Association: gene-gene associations by differential expression of gene A following perturbation of gene B
Measurement: gene expression by L1000 assay

butyrobetaine (gamma), 2-oxoglutarate dioxygenase (gamma-butyrobetaine hydroxylase) 1. This gene encodes gamma butyrobetaine hydroxylase which catalyzes the formation of L-carnitine from gamma-butyrobetaine, the last step in the L-carnitine biosynthetic pathway. Carnitine is essential for the transport of activated fatty acids across the mitochondrial membrane during mitochondrial beta-oxidation. [provided by RefSeq, Jul 2008] (NCBI Entrez Gene Database, 8424)

Increased expression (249):
RPS4Y1, ADI1, PRAME, S100P, MAGEA3, S100A8, S100A9, CASP10, PTGIS, KCNJ15, KDM5D, EIF1AY, VCAM1, TCN1, ALDH1A1, XYLT1, GNAS, CFI, KRT6A, LAMC1, DCN, RNASE1, UPK1B, AKR1B10, CP,
FGFR3, CFH, SRC, HMGCS2, GPX2, F5, FEZ1, CYP1B1, GOLGA8A, GRIA2, CTSK, AKR1C2, CEACAM6, PRR7, DIPK1A, TSPYL5, SCNN1A, CCNG1, FOXG1, CHP1, COLEC12, MFAP5, TLCD3A, RHOBTB3, COL11A1,
HPGD, LAPTM4B, NID2, KLK11, CPS1, AKR1C3, F13A1, MUC4, ALDH3A1, STXBP1, TMEM45A, STAT4, DDX3Y, MECOM, CHST15, TWIST1, LMO3, CSGALNACT1, TYMS, CEACAM5, SPINK1, SPRR1B, PPP1R13B, ENC1, CDC42SE1,
MEOX2, PAK1, LGR5, S100A12, FAM3C, NMU, ACSL1, CA12, PLEKHB1, CCNB1, BTBD3, MYH10, ENPP4, S100A4, MYO6, BPIFA1, ADH1C, SERPINF1, ACKR3, FXYD3, TM4SF4, CCL18, S100A2, PCOLCE, GET1,
SCD, PBX1, ALDH3A2, PFN2, HOMER1, PIK3R1, SIDT2, SLC2A10, ABCA8, TPD52, PPARG, RCAN2, ANXA10, PRKACB, GALNT1, SCGB1A1, KRAS, DHRS2, ANXA4, GJA1, HS3ST1, MRTFB, GRB14, MAGEA12, HS2ST1,
KIF20A, MCOLN1, AKAP12, HOPX, CCL8, NTS, ZNF512B, GASK1B, CDC42, LMNA, NRGN, PCLAF, PDGFRA, LOXL1, SUB1, DDHD2, LAMA4, BMP6, LRBA, COPZ1, OAS2, PLBD1, ADCY9, TYRP1, MSMB,
GAREM1, PSCA, MBD2, CYP4F3, TOX3, SPON1, CLEC2B, EIF5A, SMAD3, PCNA, EGFL6, SCRG1, AOC1, FCGR2A, KLF2, NPY1R, GATM, CADPS2, SEPTIN11, SERPINE2, PLTP, CKAP4, CDH11, MAF, GOLGA8H,
CNOT2, PTPRN2, AGR2, FOXA1, FKBP11, PIAS3, CASP2, GIMAP6, EFNB3, CLGN, ASCL1, PCP4, SEPHS2, PENK, LYVE1, NR1D2, EMP3, EPHA3, TMPRSS4, SFTPB, CS, ZNF395, LMNB1, BAZ2A, WDR41,
SPCS1, TBC1D9B, SC5D, CCL13, NR1H4, ACSM3, GCLM, DHRS9, ETNK1, HNRNPA0, DEPTOR, TENM4, LCN2, PPIC, EPHX1, UCHL1, PBK, FOXO1, MEF2C, LAMB1, HSD17B2, SLC37A4, AKR1C1, ZNF365, GBP1,
PDZRN3, UAP1, LEPR, DNAJA3, KCNJ2, TRIP13, DPYSL4, PSD3, LGSN, MRPS30, NR2F1, PDGFD, NCAM1, CCR1, FRZB, ARHGEF12, SPCS3, CFB, F12, CDK2AP1, ASPN, IL1RN, SLC4A4, GSTA4

Decreased expression (250):
XIC, NFKBIE, ATF3, LSM5, NVL, XPO7, SLC43A3, H2AC6, PHLDA1, CNPY3, MAP7, L1CAM, STEAP3, H2BC5, IL2RG, NEFH, ZNF589, CLU, PUDP, PADI2, LCP1, SPRY2, DHDDS, SLC5A6, H1-2,
LBH, TUBB2A, CDH1, PODXL, KLF6, IKBKE, BID, TSC22D1, ZBTB18, RBM34, SLC7A5, RB1, BIRC3, ZNF195, PSAP, LPXN, DMAC2L, DUSP5, MT1F, ZNF185, VEGFA, HTATIP2, NSDHL, HLA-DQA1, DIAPH2,
NOL3, CST1, MEIS1, TGIF1, ARHGDIB, NES, SLC16A6, OCRL, MRPS16, ALDH5A1, NIBAN1, SLC4A1, VNN1, KLF11, DCLRE1C, FLNA, SYNGR2, NRIP3, FCGBP, PTTG1IP, PDLIM3, SOX9, CAPG, SPINK2, CDKN1C,
MRPS10, G0S2, RASSF2, ABHD6, TBC1D8, MT1X, AMPD3, YME1L1, RFTN1, COG7, THBD, MMP3, CAMK2N1, FHOD3, ACTA1, ACKR1, PLIN3, TAL1, BLTP2, LY75, SNAP25, TMEM158, ITGA3, IER5, PPP1R15A,
FN1, HBD, AKAP11, TRAPPC2, ARHGEF40, TFDP2, SH3YL1, DENND1B, AHSP, KHDRBS3, KIF2C, ASNS, CD52, TBXA2R, PACSIN2, MYH3, SPTSSA, TTN, MAP4K4, NEK3, EXOSC5, FOSL1, PACSIN3, MT1G, CCNA2,
RPP40, CDKN1A, ZNF593, SLC22A4, TUBB2B, HSPA6, GTPBP2, HOMER3, CITED2, OLR1, BMP2K, PTGDS, ADGRG2, PEG10, IGF2BP3, RND3, COQ8A, PLGRKT, PRPF4, SLC25A37, RSL1D1, AZGP1, MAFF, PDZK1IP1, SPIB,
TNFAIP3, TFPI, MYL4, MTPAP, SYBU, MT1H, CRYAB, MPHOSPH8, EIF1AX, LAPTM5, KDM6A, TAOK3, CD8A, SMC1A, MED6, PALLD, CD3D, FAM107A, SLN, TPM4, SPRY4, SLC30A1, PROM1, LAMB3, VIM,
APOBEC3B, STS, APOA2, EPB42, CCNG2, TBCC, HACD2, BAG3, GEM, FRMD4A, NR4A3, GDF15, GPX1, TNS1, ADRA2A, FTSJ3, ENO3, CORO1C, CHN2, CHGB, NUDT4, IL11, EXT1, CXCL13, CA4,
DNAJC15, CLN5, CSRP2, SPRED2, EFHD1, RMND1, ALAS2, SGCE, MOCOS, ST3GAL1, MAOB, PMAIP1, LTB, COL6A2, TADA2A, PBX3, P2RX5, FLNC, ADAT1, TTC39A, LYRM2, INHBB, AXL, DEGS1, CST4,
MAFG, MT1HL1, TLK2, ZRSR2, BCL2L13, PCK2, DYRK3, NPL, TEX30, PLA2G4C, DHRS11, IER2, IL15RA, KEL, MAB21L1, CHAC1, COLGALT2, MREG, DUSP10, JADE3, BPHL, DAAM1, RCAN1, IFRD1, MOSPD1

Link: https://ncbi.nlm.nih.gov/gene/8424
